# CRCGN013_HEPG2_24H:C08

Organism: Homo sapiens
Source: Harmonizome dataset Carcinogenome Chemical Perturbation Carcinogenicity Signatures
Set type: small molecule perturbation
Association: gene-small molecule perturbation associations by differential expression of gene following small molecule perturbation
Measurement: gene expression by L1000 assay

paracetamol 20.6 um perturbation at 24 h in HEPG2 (Carcinogenome)

Increased expression (29):
- PPARG (peroxisome proliferator activated receptor gamma)
- GPER1 (G protein-coupled estrogen receptor 1)
- HLA-DMA (major histocompatibility complex, class II, DM alpha)
- ABCC5 (ATP binding cassette subfamily C member 5)
- P4HTM (prolyl 4-hydroxylase, transmembrane)
- MOK (MOK protein kinase)
- KCNK1 (potassium two pore domain channel subfamily K member 1)
- NR1H2 (nuclear receptor subfamily 1 group H member 2)
- RRAGA (Ras related GTP binding A)
- ADO (2-aminoethanethiol dioxygenase)
- PFKL (phosphofructokinase, liver type)
- GSTZ1 (glutathione S-transferase zeta 1)
- SFTPB (surfactant protein B)
- MAPKAPK5 (MAPK activated protein kinase 5)
- SRC (SRC proto-oncogene, non-receptor tyrosine kinase)
- LYN (LYN proto-oncogene, Src family tyrosine kinase)
- ANO1 (anoctamin 1)
- SSBP2 (single stranded DNA binding protein 2)
- PRR15L (proline rich 15 like)
- LLGL2 (LLGL scribble cell polarity complex component 2)
- SMARCD2 (SWI/SNF related BAF chromatin remodeling complex subunit D2)
- NUDT9 (nudix hydrolase 9)
- RRS1 (regulator of ribosome synthesis 1)
- FPGS (folylpolyglutamate synthase)
- DYNC1LI2 (dynein cytoplasmic 1 light intermediate chain 2)
- KLHDC3 (kelch domain containing 3)
- GATD3 (glutamine amidotransferase class 1 domain containing 3)
- PHLPP1 (PH domain and leucine rich repeat protein phosphatase 1)
- FBXO5 (F-box protein 5)

Decreased expression (24):
CCNB2, HSPB1, C2CD5, RAI14, CDC20, MRPS2, VAT1, KDM3A, ST6GALNAC2, GNAS, MAPK13, PPP2R5E, ZNF586, AKAP8, FBXL12, CASP7, IFNAR1, PRTN3, CRK, POLR2M, XPNPEP2, PPP1R26, TAC1, LSM5
